Gene set: GSE134896 0 V 3 PROGESTERONE HUMAN
Species: Homo sapiens
Database: Enrichr library RummaGEO DrugPerturbations 2025
Study: GSE134896
Set type: genes differentially expressed after treatment with a drug or compound
Resource: https://rummageo.com/

Up-regulated or higher (538):
AASS, ABCA6, ABCA7, ABCA8, ABCD1, ABCD2, ABCG1, ABHD12, ABTB2, ACCS, ACSF2, ACTA2, ACTC1, ADAM33, ADAMTS15, ADD3, ADGRA2, ADGRF4, ADI1, ADPRHL1, AGL, AGPAT1, AGPAT4, AHCYL1, AKAP13,
AKR1C1, AKR1C2, AKR1C3, ALAD, ALDH1A1, ALDH3A2, ALDH6A1, ALOX15B, ANKRD1, AOPEP, AQP9, ARG2, ARID4A, ARRDC3, ARSD, ASAP3, ATOH8, ATOSA, ATP11A, ATP11B, ATP1A4, ATP1B3, AVPI1, B4GALT4, BAMBI,
BBS12, BBX, BCL6, BDNF, BMAL1, BMP1, BMP6, BRD8, BTG2, C11orf96, C1orf115, C1QTNF1, C1R, C1S, C5AR2, CA12, CACNA1C, CACNA2D3, CALCOCO1, CAMK2N1, CARMIL1, CASP9, CASTOR2, CAVIN2, CBX4,
CCDC107, CCDC80, CCN4, CD109, CD55, CD59, CEBPD, CHAC1, CHCHD7, CHD6, CHD9, CHGA, CHKA, CHMP1B, CIDEC, CLASP1, CLSTN3, CLVS2, CMKLR2, CNN2, CNTN3, COL17A1, COL3A1, COL4A1, COL4A2,
COL4A5, COL5A2, COL8A1, CPM, CPNE7, CRAT, CREG1, CRISP3, CRISPLD2, CRTAC1, CSGALNACT1, CSNK1D, CTDSP2, CTDSPL, CTSD, CUL9, CYTL1, DCBLD1, DCHS2, DCN, DEPTOR, DGCR2, DHTKD1, DIO2, DIXDC1,
DLL1, DLL4, DLX2, DMBT1, DMD, DNAJC15, DPYSL2, DUSP12, DYNC2I1, EBF2, EDEM2, EFEMP1, ELAPOR2, ELOVL3, ENAH, ENTPD4, EPAS1, EPB41L4B, EPHB3, EPPK1, EPSTI1, ERGIC1, F8, FAM167A, FAM53C,
FAM90A7, FARP1, FAT4, FBN1, FECH, FERMT2, FGD4, FKBP5, FKBP7, FLNB, FLOT1, FLRT3, FNBP1L, FOSL2, FOXO4, FRAS1, FRK, FYN, FZD4, GABARAPL1, GALNT1, GALNT18, GALNT2, GAS1, GATA2,
GCLC, GCNA, GDF6, GIPR, GK, GLG1, GLYAT, GNB5, GOPC, GPAM, GPRC5A, GRAMD1B, GRAMD2B, GREB1L, H6PD, HEATR5A, HECW1, HELZ2, HERPUD1, HEXIM1, HGSNAT, HIP1R, HLA-DMA, HLA-DPA1, HOMER2,
HPS5, HS3ST3B1, HSD17B2, HSPB8, HTATIP2, HTRA1, ID2, ID3, IDH1, IDO1, IFNGR1, IFT172, IFT25, IGFBP4, IGFBPL1, IGSF11, IL10RB, IL17RA, INKA2, INSL4, INTS6, IRAG2, IRAK3, IRS2, ITGA1,
ITGA10, ITGA5, ITGAV, ITGB5, ITGBL1, ITK, ITPKC, ITPR1, ITPRIP, JAK1, JAK2, JAKMIP2, JMY, JOSD1, KCNE4, KCNH1, KCNH5, KCTD12, KDM4B, KIAA0319L, KIAA0513, KIF13A, KIF13B, KIT, KLF4,
KLF9, KLHL5, KNDC1, KRABD2, KRTAP13-2, LAMA2, LAMB1, LCA5, LCE2A, LCE3D, LDHA, LIMCH1, LMOD1, LOC102724428, LOXL4, LPIN3, LRRC1, LRRK2, LRRTM3, LTBP1, LUM, MAGED1, MAGED2, MAMDC2, MAML3,
MAP3K8, MAP7, MARCHF10, MCF2, MCTP2, MED29, METAP2, MFAP3L, MFSD6, MIA3, MIGA2, MKNK2, MLLT1, MMP12, MOCOS, MPPE1, MPZL2, MSRB2, MT1E, MTHFR, MUC13, MXRA7, MYCBP2, MYLIP, MYO5C,
MYORG, MYPN, NATD1, NBPF26, NCOA7, NDRG1, NEBL, NFE2L2, NFIA, NHERF1, NID2, NINJ1, NLGN4X, NNMT, NOTCH2NLB, NPC1, NPRL3, NPY1R, NR4A3, NRCAM, NREP, NT5DC3, NUAK1, NUDT16, NXPH3,
OLFML3, ORAI3, OSBP2, OTULINL, P3H1, P4HA2, P4HA3, P4HTM, PARD3B, PBLD, PBXIP1, PCDH18, PCDH20, PCDHA4, PCSK5, PCYOX1L, PCYT1A, PDE10A, PDE3A, PDE4B, PDE4D, PDE7B, PDGFD, PDGFRB, PDZRN3,
PER1, PFKP, PHF20, PHLPP2, PID1, PIEZO2, PIK3R3, PIR, PITPNC1, PLAT, PLEKHA7, PLPP3, PLSCR4, PLXDC2, PNKD, PNRC1, POFUT2, POLG2, PPM1H, PPME1, PPP1R3B, PPP1R3G, PRG2, PRICKLE2, PRKCSH,
PRKCZ, PRKX, PRMT9, PROS1, PRR5L, PRSS23, PRUNE2, PTGES, PTK7, PTPRJ, PTPRM, PXDN, PXYLP1, PYGB, PYGL, PYROXD2, RAB11FIP3, RALGAPA1, RAPGEF2, RASD1, RASSF2, RBBP8NL, RCAN1, RGS2, RHOBTB1,
RHPN1, RIC1, RMND5A, RND1, RNF150, ROS1, RPS6KA2, RSRP1, S100A10, S1PR1, SDK1, SEC14L2, SELENOP, SELL, SEMA5A, SEPTIN6, SERAC1, SERPINA1, SERPINB1, SERPINB9, SERPINI1, SESN3, SGK1, SGPL1, SIDT2,
SIK2, SIPA1L1, SIPA1L2, SIRPA, SLAMF9, SLC12A8, SLC16A12, SLC16A4, SLC19A2, SLC22A5, SLC35F3, SLC38A4, SLC3A2, SLC43A2, SLC44A1, SLC46A3, SLC7A5, SLC7A8, SLC9D1, SLCO2A1, SMAD9, SMIM29, SMIM3, SMOC1, SNTB1,
SORBS1, SPAG4, SPIDR, SPINK13, SPTLC3, SRPX2, SSBP2, SSH3, ST3GAL1, STAT2, STAT3, STAT4, STOM, STON1, SULF1, SUSD6, SVEP1, SYNPO2, SYTL2, TANC1, TCAF1, TCP11L1, TEAD1, TENT5A, TES,
TEX11, TEX2, TFEB, TGIF1, TINCR, TIPARP, TKTL1, TM7SF2, TMEM120B, TMEM132B, TMEM164, TMEM178B, TMEM43, TMT1A, TMTC1, TMX4, TNS2, TP53BP1, TP53I3, TPRA1, TRABD2A, TRAFD1, TRIM22, TRIM62, TRPM3,
TSC22D3, TSPAN9, TSPYL2, TSTD1, TTC39B, TVP23A, TXNDC16, UBR2, UGP2, UGT1A7, ULBP1, UNC13A, UNC13B, UNC5B, USP11, VAMP1, VCL, VGF, VMP1, WNT5A, XAB2, YPEL2, YPEL3, ZCCHC17, ZDHHC9,
ZER1, ZFP36, ZMAT2, ZMYM2, ZNF10, ZNF114, ZNF160, ZNF189, ZNF331, ZNF44, ZNF563, ZNF699, ZRANB1

Down-regulated or lower (765):
OSGIN1, RAPGEF3, AP1M2, TAC4, HNRNPAB, KCNJ8, SPHK1, FANCA, NLRP3, DPF3, TSPAN14, ELOVL6, LAMA4, STX1A, AFAP1, POU2F2, HOXB2, C3orf52, CLIC1, PPM1G, SLC28A3, NRP2, IFFO2, NTM, PA2G4,
MAPKAPK3, CCDC148, SPOCD1, CLSPN, ZFPM2, FIRRM, LDLR, QKI, CXCL8, CKAP2L, GRK5, FOXL1, SLAMF7, SLC25A22, NEMP1, SOAT1, IL1A, CLIP4, RXRB, HHIP, ESF1, ASPH, LYPD1, TPX2, CIP2A,
MPP4, ADAMTS3, KIF11, CCL3, SEMA3A, CDC6, NMNAT2, GPR39, SELENOT, SLC8A1, KCTD10, CPED1, GREM1, G3BP1, TUBB, USP12, ACYP1, SPRY2, ABCC9, PSMD2, PRR11, ABCE1, SEMA7A, LRRC59, GABBR2,
G0S2, RELN, PTMA, ZBTB2, LRIG1, KIF14, UBASH3B, TLN2, VEGFA, XDH, CLDN12, ZNF365, TMEM158, LRRC17, FYB1, FZD8, KRTAP7-1, LRP12, EIF4G2, DUSP6, HMGXB3, MAP4K5, KLF6, KRT14, NABP1,
TAGAP, ERLIN1, PVR, TIMM9, LBR, CD274, SCN9A, PARPBP, EIF4EBP1, FMNL3, SH3BP5L, PRRX1, EML1, MGAT5, URI1, H2BC4, APEX1, CMC2, PBX3, CPEB1, SSR3, DSEL, CAMK2D, SLTM, PHLDA1,
SPAG5, ZWINT, MSN, MTSS1, AXL, CKAP2, ILF3, KIF18A, LAMC2, ITGA3, ZC3H12C, B3GNT5, SYNJ2, PPP1R18, PIGW, CHST11, ZNF185, SH2B3, VDAC1, NRP1, IGFBP5, MACROH2A1, CYP27C1, LCORL, CTHRC1,
RAD51AP1, FAM171A1, RCC2, PPP2R5B, DAXX, TCF19, CEP152, CGB2, CCIN, ADGRF5, CFAP20DC, HBEGF, FBXO5, TCEA3, GFPT2, DTL, KCNJ2, SERPINB8, PRDM8, SACS, C1orf21, GNPDA1, NFKBIZ, MRTO4, SLC25A37,
FAM20B, SCFD2, ATL1, EPHB2, ESM1, FAT3, UGDH, HMGCS1, ARHGAP18, ARHGAP11A, ITGA4, GJA1, ADAMTS12, ACP7, HAS2, NIPAL3, ERCC6L, MOB3B, PFKM, IRF2BP2, MCC, WLS, ARHGDIB, SLC20A1, RFTN1,
ZC3H11D, FOXP1, ENC1, POLK, SAMD3, SLAIN2, SNAI2, B4GALT5, MRPL15, COA7, BCL2A1, SINHCAF, ZNF710, LYN, NRIP1, ADAMTS1, ANKRD30B, GTF3C2, DGKG, TIMM8A, BATF3, FRMD3, ARHGEF28, TRIO, SYNGAP1,
PLCL2, SRPK1, NCKAP5, MMP12, NES, STC2, TRIM55, OAF, TMEM51, MTA2, CORO1C, HYI, SH3BGRL3, CYLD, KCNQ5, IPO7, RNF169, DNPEP, FOXM1, CD44, C12orf75, LIF, AK5, MBOAT2, IPO5,
ARHGAP19, MYEF2, EXTL3, NUP153, ADTRP, DOK5, CKS1B, PKN1, RASA2, SKA3, DRP2, ADGRL2, FGD6, EGR1, CEP170, SERPINB7, CAPN2, GLYCTK, TGFA, NUP155, PODXL, CDK4, ANTXR2, CXCL1, JPT2,
CLEC12B, NCF2, HARS1, SLC43A3, YWHAH, MCM10, C4orf46, CLDN14, CCNB3, CCNJL, MMP14, HPCAL1, AMPD3, TBC1D4, CCBE1, APCDD1L, PICALM, DENND5A, JAG1, SDCCAG8, TUBA1C, HSP90AB1, UGCG, RFX8, WSB2,
RAB7B, NTNG2, TNNC1, CSF2, IGFBP3, DKC1, CD47, COG1, EIF4E, NEMP2, RAD54B, GMNN, VNN1, C2CD2, DCK, MAP3K7CL, SLC35A4, DLC1, MTAP, PTN, TNFRSF19, ING3, LRRN3, PLAUR, ASAP2,
NSMAF, SH2D5, PEA15, MFHAS1, AP1S2, CASP3, ZNF804A, PLK4, RAC2, AMN1, VEPH1, TBX3, HMGA1, CFLAR, SERPINA9, NBPF8, ASB1, PKM, KIFC1, TOX4, TNFSF4, KITLG, KCNMA1, EHD4, ZNF792,
ANKRD13A, DNAJC5, BMAL2, FGF5, MYCT1, TSC22D1, DOCK10, CERK, ALPL, NOP56, MECOM, FGF1, PCLO, CDC25A, RALA, DOCK4, IRS1, F2RL2, HRNR, DHX34, FIGNL1, COL13A1, ABHD2, GINS3, CAPRIN2,
MOK, FAM216A, RDH5, ZNF562, RND3, NXT1, EXT1, FOLR3, NF2, DPYD, C11orf68, NEDD4L, MACIR, GTF2F2, GCNT2, SH3BP4, POLR3A, LRRFIP2, PRDM10, TMPRSS4, SMURF2, RGMB, TMCC3, DNMT1, PSMD11,
NSD2, SYNE3, LPXN, PALM2AKAP2, VRK1, TOMM34, SMURF1, SPIRE1, CLOCK, ZFP69B, UTP20, EPHA2, NUDC, AKAP12, TNFAIP8, CORO2B, ATP8A1, DNAH5, INHBA, POSTN, PDE4DIP, SMAP2, SLC4A7, PTPRB, RAB3B,
LRRC38, LRRC8C, MYLK, AURKB, PTP4A2, E2F7, ATP6V1B2, CEP55, CSK, STYK1, CDH11, NT5E, UBE2J1, SCG5, SH3RF2, STX3, SLC35G1, VIM, ANK3, EDN1, KCMF1, STMN1, PTGFR, ANAPC13, SP140,
ACSL4, CEP128, PAICS, BUB1, TBC1D1, SPANXD, BCAR3, DRAM1, DCBLD2, HDGF, ITM2C, ZNF175, FERMT1, PTPRK, ARL4C, SYT16, RRM2, TRIB2, PRMT5, AMPD2, PLEK2, TJP2, TEK, DKK2, STK4,
CRYBG1, HDAC9, PTPRN2, UHRF1, ITPRIPL2, SYNCRIP, HTR7, SPOCK1, RPS6KA3, CERT1, MYO10, UTP25, MGLL, GJD3, ZEB2, HDAC1, CSF3, ITGA2, KIRREL1, TMEM154, OTUB2, SERPINB2, SSRP1, CDK17, IGF2BP3,
SLC9A7, TDP1, ESD, PRDM4, SLC25A21, WDR43, ASPM, EPG5, NCAPG2, PFDN2, KPNB1, GNAZ, NR3C2, CXCL5, NUP62, CACYBP, ZFP91, KBTBD8, NLRP10, PHF19, KCNN4, EPGN, FRMD6, SH3PXD2B, LAMB3,
NCAPG, CTSS, FMNL2, RFC5, ARHGAP22, ABL2, SLC29A1, KRT15, FRMD4A, TTL, BMPR1B, NRG1, H4C15, STARD13, CCDC15, MAP3K9, MEAK7, SLC6A6, IER3, PLAU, MFSD2B, CCND1, TMEM171, RAB22A, SLC20A2,
TGFBR2, FRYL, AK1, FMN2, STEAP3, SDC1, ADAMTS6, RRAS2, AMIGO2, ENOPH1, PPP1R14B, MARCHF3, ECI2, WEE1, SLCO1B3, TRIB1, MAPKBP1, SOCS3, ATP1B1, TBC1D9, ODAD2, RIN2, HOOK2, LPAR1, MELK,
ETS1, TRAK1, BIVM, SOX17, CLMP, CNIH3, HJURP, PTPRR, WDR4, BUB1B, MYH15, ERAP2, MTMR1, EEIG2, VAT1L, PLS3, TRHDE, ACO1, GEMIN4, SPARC, NCEH1, MSANTD3, CD68, PPIF, ATAD5,
TSPAN5, DIAPH3, DLG1, KPNA2, ADAM19, TMEM200A, EMP1, SWAP70, PRPF38B, SZRD1, STC1, TBC1D2, NUP50, MARCKSL1, EFHD2, CCDC85C, ATP8B1, MAFG, GLTP, PLCXD2, SRPX, RTN4, ADGRB3, TNFSF8, MYO19,
ITGA6, SNX9, KCNH8, SMAGP, CCDC50, H2BC14, RBPJ, EFNB2, PPY, DAB2, PARM1, IL7R, SHCBP1, FHOD1, CEP135, FUT8, KLF10, TIMP3, MEGF10, TMSB4X, EVI2A, ADAM12, BEST3, ADAMTSL1, RAB11FIP5,
ARSJ, INSIG1, LPCAT1, KIF4A, TRPM2, MLLT11, PLK1, HECW2, HSPH1, PARP2, PLP2, TFDP1, PLPP6, SCRN1, PSMC5, SPATS2L, KRT34, RNF4, CENPI, ENO2, SNCAIP, ARHGAP29, PRIM2, INSYN2B, UBE2M,
E2F3, SERPIND1, MB21D2, BRIP1, YKT6, POLR3G, RAN, ATG7, IL1B, ANKRD10, GPR176, ETS2, ALS2CL, DIP2B, HSPA8, EHF, TPM3, CLEC1B, PHLDB2, FAM180A, CNOT9, PPP5C, RASA3, COA1, PRSS3,
NRIP3, ITPRID2, WT1, KLF11, ZNF850, EIF5AL1, PDGFC, SLC4A4, GDNF, SIX4, LAMC1, SPRED3, SKA1, VEGFC, NLK, FOXD1, GPAT3, SH3RF1, AJAP1, FANCI, PLEKHO1, ESPL1, BDKRB1, RASSF8, NSUN2,
FEN1, SAMD4A, ZNF697, CCN3, RAB33B, CCNE2, ADRB2, NAV3, RNF145, HMGA2, LAYN, TRPV2, ANGPT1, ZFTA, TNIP1, RESF1, CNST, ANOS1, UROD, HSPA14, NCAPH, PRKAR2A, FNIP1, UAP1L1, GPR68,
FAM168B, RGS4, NNT, MAP3K20, SH3KBP1, KCNJ15, TMEM40, IRAK2, OXSR1, BMP2, AGTR1, CYBRD1, RGS3, PKIA, KIAA1549L
